Organism: Homo sapiens
Source: Harmonizome dataset Carcinogenome Chemical Perturbation Carcinogenicity Signatures
Set type: small molecule perturbation
Association: gene-small molecule perturbation associations by differential expression of gene following small molecule perturbation
Measurement: gene expression by L1000 assay

Increased expression (1000):
ST3GAL5 ADGRE5 PCK2 CNPY3 MAST2 MTHFD2 EDEM1 CASP2 SH2D2A CXCL2 CCDC9 DGKG CCDC134 ADAMTSL4 ADORA3 KREMEN2 CMKLR1 LILRB5 ABHD6 KCTD17 RPL10L ADAM30 IL22 YIF1B FASLG
ATP10A CHRM5 TLR4 OR7A17 WDR62 DOCK5 TNFSF8 OR10H3 GJD2 AIRE KCNA5 MROH7 SLC24A4 CTF1 KCNJ9 KIAA1614 SLC1A4 ZNF446 KCNA10 P2RY6 TBX21 VRTN LGI2 APOL5 TRIM5
ADAMTS7 GALR3 KRTAP5-2 LFNG KCNA1 OR1E2 CLEC5A ZFR2 EXTL1 CBL ASIC4 GABRB2 KCNJ10 COMP DNAAF3 MSI1 ROM1 TLR6 POMT2 GJC2 GAA AGRP HEYL ARR3 RELB
ALK KLRD1 AKAP3 SLC37A4 WDR4 PIK3R5 TESC PRRG3 RGSL1 GUCA1B DDX4 TSSK1B PDHA2 NYX GJA8 GPR176 CYLC2 GPR45 NGB PLEKHF1 MPPED1 GZMH PIWIL2 HTR1F MRLN
CEACAM21 CHRNE TMEM143 TBXAS1 KCNAB3 ZPBP CER1 ZNF816 SPIB DOK1 NPY4R2 NME8 ACSBG2 ERCC6 KLF15 GNB3 TASL OR1F1 IL36A PARD6B CXCR1 KCNH4 OR1G1 ZNF671 ADM2
ZNF124 KRT3 CRYBA4 ZNF696 BCL2L14 SPATA31A3 PLEKHG5 GDF5 NKG7 ZNF280B DRD4 PLSCR2 PRDM5 ZNF221 PROP1 SUV39H1 BTN1A1 PRDM14 SCARA3 ADCYAP1R1 QPCTL OPRL1 TG LIM2 TULP2
PTPRT GABRQ SPTB IFNA7 WIF1 CYP27A1 LILRB1 FUT5 CCDC177 GRM6 IL3RA SMCP TBX4 IHH ADAM11 STRN3 LGALS14 GLRA2 TSPO2 OR10H1 SPINT4 ADAMTS6 EMC10 CETN1 FKBP6
LMO3 CD5 ASIC1 MCOLN1 ADGRG3 CRX SHCBP1L OXCT2 GUCY2C ODF1 HBA1 PSTPIP1 MTMR10 BEGAIN GMEB1 NEDD4 CENPO FCGR3B ITGAX SHH PSPN KCNJ5 OR7A10 UGT2B28 MED31
RSPH6A DEFB126 ZNF75D KCND1 OR3A3 RNASE12 CDON BARX2 SIGLEC5 CCL2 MYLK SLC22A17 LNPEP IFNW1 GRIK4 GNLY PAX1 STIMATE NEUROG1 INSL6 SLC9A3 TCF20 CST8 GNGT2 ZNF835
CNNM3 RHOBTB2 DAGLA GPR132 CDH20 GNRH2 ITGA9 GSDMD GPT PRKACG APBA1 RAD51D SLC6A5 KIR2DL4 ACR NRL GFER EVX1 MYL3 DNAAF8 ACTL7B PAOX MERTK RPGRIP1 BRS3
TAS2R4 CD101 TRPV4 LAG3 NXPH3 INPP4A KCNQ4 SEMA7A CAMKMT FN3K GRM1 PHLPP1 ONECUT1 GFRA2 AMN CCDC82 TTC12 PGPEP1 TEC LCN1 GNL1 NKX2-8 SLC5A2 UPK2 PRSS50
INTS9 POM121L2 GNAT2 AMHR2 DTNB TRAIP SLC6A7 LTK CFAP74 TCP10L HBB DDX51 PTP4A3 CCT8L2 JPH2 SMR3B LRRTM2 NTM ANGPTL7 ERN1 KLF13 FBXO41 INO80D SPTBN4 MFGE8
KIFC3 TRIM66 TCP11L1 EDDM3B FRMD1 APOBEC2 PRDM8 LOC124906280 SBNO1 KLRG1 CCIN NPHP4 GK2 SLC6A11 GRK1 EAPP FBXO24 CAMK2B BBS7 OMP KCNE1 FOXH1 COLQ CEP72 KLRC3
CNTN2 KCNQ3 DLX6 CTSO OCM2 IKZF4 OR5I1 CAB39L ZIC4 CLDN16 VCY1B FKBP14 CACNA1B FPR2 TAS2R16 ZNF660-ZNF197 CAV3 EFR3B MOK MCF2 GPR25 KDM4D MYL4 NR5A1 PAX7
RCVRN NTNG2 KLRC1 TMA16 DNAJA4 ARSA ADAM20 OR10H2 PCDHGA1 POM121 RBMY1J FGF22 SYNGR4 SLC16A8 GHRHR CCKAR LY6G5C GJA3 ST8SIA4 CTSE KLHL29 PTGIR SIGLEC9 AANAT SGCA
ASB4 ALOX5 PRAMEF12 IFNA21 OR2S2 SEMA6B THRA OR10J1 LOC102724560 TET3 CRHR2 CRELD2 SLC9A5 TAS2R13 DOK3 APOBEC3F MTNR1B TAF4B NCR2 IQSEC2 AGO2 CLDN11 PKLR COQ8B CETN3
S100A5 PGK2 IFNA10 SLC6A13 DCAF4 AGTR2 TPSD1 ANKRD40 TAAR2 CDK5RAP2 ACTL7A HOXC5 PRAMEF26 GSG1 PRELP PAPPA IKZF2 OSBPL7 CACNG2 OXT CABP5 CLEC4E DRD5 INSRR OBSCN
PLCD1 ADGRB1 TLR1 GSTT4 HAND2 CCL1 SRP54 TEDC2 LINC02210-CRHR1 CLDN9 CRYBB3 PDZD7 TREX2 CNGA1 MEPE CHRM4 CEP164 KRT37 COL11A1 MTM1 DLEC1 EVC OR1D4 HLA-DRA EXD3
PGC AGR2 TNFRSF13B REV1 TAS2R3 CETP CCN3 HAVCR1 GPR173 SSTR3 SSBP2 ROBO4 LILRB2 PCDHGC3 NEU3 STAT2 LGALS13 BICRAL DCHS2 CD33 DNAH17 NRG1 KRTAP2-3 PTCRA CEND1
GML SYN1 GCNT4 CST4 PILRA CYP2W1 VAV3 IL12RB2 NT5M AKAP4 A4GNT HSFX2 NOVA2 PRH1-TAS2R14 PPIL2 SIGLEC1 EEF1AKMT4-ECE2 TRHR NEUROD2 PTPN4 LAGE3 MYO3A ADAMTS13 GPR75 GPR37L1
IL13 CHRNG NDOR1 KLHL35 GDAP1L1 TMEM101 ANKRD37 BRDT SNTB1 SLC2A4 RAPGEF1 CBARP GFRA3 KDM5A MELTF BMP10 LOC107987479 PYCR3 FOXRED2 MMP19 SLC30A3 AFF2 AMH NLK NHLH1
GRIK3 MEGF6 TMEM59L ATP8B2 SYTL3 ANKRD44 ENTHD1 HCRT NKX2-1 SH3TC2 GPR31 PRKCE SLC43A1 NCR1 AMDHD2 TAF6L VIPR2 TACR3 P2RX6 PDE6A PCDHA10 DRC11 UNC93A OVOL3 MMP27
SUV39H2 LOC107987462 OR11A1 MIMS2 ACVR2B GPR3 TGIF1 FGF16 THRB ATP8B3 CATSPERG S1PR2 CD163 CCL16 SIGLEC8 CCL24 CAMKV RHBDD3 KIR2DS2 BMP8B SLC22A13 KIR3DL2 CASS4 CHST3 ADGRG1
ARHGEF40 CYP2C19 DIXDC1 CCNJL HTR3B MYH4 TLE6 MAMLD1 KCNC3 ZBTB7B DLK2 HIP1 ST7L PCDHGB5 SBDS WRNIP1 RIN3 ADAM22 GP6 IGSF1 MAGEC1 GPR21 TRAPPC9 POU3F4 CLDN17
FSCN3 KCNB2 MS4A5 MGAM2 SNAP25 NMBR HBQ1 PCDHB12 DCUN1D1 VSIG4 KIF17 PMFBP1 CATSPERH DPP6 UTY GNG13 HLCS ARHGAP26 ADAM29 HTR1B CTNNA2 KIR3DL1 TBL2 MMP2 DNASE1L2
IL12RB1 LOC124905743 GJA5 CPLANE2 KCNJ14 POMC KISS1 HYI ABCA1 NOL10 CELA2B GABRR2 SLCO2B1 SH3PXD2A RXRG BTNL3 KCNV2 CCDC40 KCNG2 PRDM11 ZNF358 PNMA3 MBIP KIF16B RXFP3
SPMAP2 PLA2G5 GMIP SLC66A3 ASH1L MPIG6B MATN4 DYRK1B DIO3 CSNK1G1 ZNF532 GLRA1 ACRV1 WDR91 UBQLN3 ENTPD2 MC2R ACAN KIR3DL3 UST HMGB3 GP9 NPPB KCNC1 EDN2
MYO1A CHRNA4 NPAP1 TUT1 CLTCL1 ST8SIA5 HTR6 TFR2 OVOL1 TNP1 REM1 JRKL GRAMD4 LOC124900193 USP19 MYL7 SEMA4F UPK3A CEACAM4 NTRK3 CHRNB3 NUDT11 OR2C1 GPX5 SLC10A3
SSX3 FBXO22 SLC11A1 DKK1 MLLT1 PRR14L BGN APH1B DAPK2 FPR1 STT3A CHRM2 LALBA BRF1 HDAC11 MYH13 SIK2 ADGRE3 RNASEL CST7 NUP214 TRPV5 DOT1L IPO8 AGAP2
XRCC3 HERC3 ABCC5 USP5 CXCR4 HS3ST2 GRM2 SMG9 KRT35 SOCS4 ESR2 ADAM7 SCN1B SSTR4 DUSP28 CDK19 SSTR1 TRANK1 WDTC1 HHIPL2 RBL1 MC3R CLDN14 FGF6 ADCY10
JAK3 OR1A2 CD8A HRH4 PIAS2 TCP11 PAPPA2 FCAR NOCT KRTAP1-1 RND2 SLC35F6 ADAM21 PDE7B COL19A1 VPS33A TRPC7 HIF1A GTF2IRD2B HS6ST1 TIAM1 NKX6-1 SLC16A2 MAP3K5 IL1R1
SIGLEC7 CARD14 CCR3 FGD6 IL1RAPL2 MRM1 SLC68A1 C1QTNF1 MKLN1 NEURL1 GPR39 MMP26 AOC2 ASGR1 MTA2 ARHGAP5 ODAD2 PLA2G7 BFSP1 EYA3 PF4 ABCB1 UNKL LHX5 ARPIN-AP3S2
S1PR5 KRT85 CYP3A43 BRINP1 GRM5 ABHD14A SLC18A1 TMSB4Y SCN8A CCDC70 ANKH TRIM21 MYH7 PAGE1 SOD3 PDK4 PAX4 SPIN2A KRT86 PIGZ MEX3C SEC22B GATA1 SERF1A GPR107
GNAT1 CLCN2 LMTK2 NECAB2 CNMD LHX3 TAF9B SCN10A RIMS1 NSUN7 CHRNA2 LSAMP CATSPERZ PRM2 COL11A2 AIPL1 ARB2A CCDC33 PPARG NFATC1 TP53TG5 MYT1L FGB INTS1 MAPK4
SCGB1A1 KRT83 ITIH1 CTNNA3 CACNA1E SLC1A7 TNFRSF1B P2RY4 PHF13 CHMP6 KIR2DL5A SCLY LUZP4 KRT36 ZNF324B SARDH AGBL2 DCUN1D4 LIMD1 SMPD1 ZNF665 C4BPA ZNF821 GALR2 TMC7
CD8B HGFAC FRAS1 HLA-DOA TRIM10 GRIN2B SPTBN5 OR1E1 NPL WDR48 CACNA1F CYSLTR2 RELN MED20 PRAMEF13 SIK3 HRH3 CYRIA RHCE PTGER1 LRRC23 EPB42 TNFRSF10C NCR3 ADRA1D
ELF2 RPS6KA6 TMOD2 OGFOD2 NAGK PRDM1 HR OBP2A STAP2 GPER1 MCHR1 IRF2 BPY2B NLGN4Y DNAH2 DRP2 SLC12A4 BMP6 ST8SIA3 SEPSECS KRT33B SPAG4 GFI1B ZNF35 PLXNA3
PCDHGA10 USP29 LRRC3 ENTPD3 GABRA6 KEL PPIL6 STEEP1 HNF1B OTOR SYNC RASGRF1 CYP26A1 POU3F3 HROB TMEM223 CWF19L1 CCDC57 MAP3K19 TMPRSS6 PRX ZNF839 CHST10 PLA2G2E FAM90A1
NALF1 CCL27 KLHDC2 B9D1 CBX7 RNF122 B3GAT1 FYN LRIG3 MYH15 PGLYRP1 MAP3K10 PHGDH HOXA2 TM6SF1 HYOU1 ONECUT2 SYNE1 IQSEC3 IDUA GZMB PDE11A KCNE2 IFT56 MAGEC3
SCGN CCDC28B GLP1R HIC1 KRT38 SIPA1L1 PRRX1 OR2B2 OR2J3 CD244 RASAL1 SDK2 KRT33A PSPH MPP2 IKBKB OR52A1 TMPRSS15 GPATCH3 ITGA8 BLK ACBD4 KCNJ4 RORB AUTS2

Decreased expression (649):
TNIP1, COG7, HMG20B, MSMO1, DSG2, HSPB1, TARBP1, ARFIP2, FDFT1, RAB5IF, BAG3, HSD17B11, MTX2, KRT14, PSMB7, HMGCS1, MVP, CYCS, ATP5PD, NVL, UQCC1, BOLA2B, COQ9, HACD3, TUBB6,
MRPS16, DNM1L, UQCR10, TUBA4A, SH3D19, COX7B, TUFM, LAMTOR5, MAP2K1, GOLT1B, NOP10, CCNB1, ITGAE, ETFB, UQCR11, COTL1, TMA7, NDUFB4, MRPS7, SDHB, MRPS15, SGK1, TRAPPC3, ATP5PO, MRPL58,
COX5A, PHB2, LETMD1, ATP6V0B, TKT, CIAO2B, ATOX1, CLTC, ATP5MC3, DNAJB1, PARN, ANXA2, LOC112694756, ATP5F1B, DYNLRB1, PRSS8, RPS27L, RPL26L1, POLR2I, ADI1, ESYT1, KIF14, IARS2, HSD17B10, TCTA,
GUK1, FASTKD5, HARS1, PGAM4, UTP6, DNAJC7, TOMM20, SEPHS2, DNAJC11, CD81, NDUFA9, FABP5, KARS1, EMC8, AKT1, CAPNS1, LAP3, SUCLG2, CDK4, NME2, UFM1, C1QBP, VAT1, DYNLT3, NUP85,
RAD23B, GNAS, AKR7A2, CYP51A1, NDUFB11, ZDHHC6, NFKBIA, PFN1, COX6B1, CHCHD2, CDC20, TIMM9, NUDT15, HLA-E, RARS1, JPT1, ANAPC1, EIF3I, GNPAT, COX6C, FSTL1, MT1X, ATP6V0C, RALY, CMC2,
RPIA, PSMD8, CS, ABHD10, YARS2, SAV1, LIMA1, EXD2, EIF3CL, CFAP20, ERCC3, MT2A, PPP2CA, CCNB2, PLK1, GTPBP8, OSBPL9, PTTG1, ANXA6, GOLM1, MDH1, ATP5F1E, MRPL18, NELFCD, CMPK1,
ARL10, IDI1, RHCG, ACOT9, TIMM10, TES, GNAI2, ITM2C, COX6A1, ATP6V1H, PPP1CC, HINT1, GOLT1A, PDIA3, ATP6V1G1, SNX3, TMEM208, RUSC1, MAP4K4, POMP, PGM1, CAP1, GTF3C3, GDF15, LDHA,
CA2, METTL9, CCL19, COG2, ITFG1, MYC, COPZ1, TOMM6, MRPL15, ATF5, MRPS2, SLC35A1, PPP1CA, NHERF1, PIEZO1, VPS4A, DEFB1, LGALS3BP, TMED10, NDUFAF4, COX4I1, POLR3E, NACC2, AUH, ENOPH1,
PSMD6, PAFAH1B3, COX7C, TRIAP1, ACO2, AAMP, DNAJA3, AHCY, SNRNP25, SDCBP, SEC61G, SLC25A1, CALML5, NDUFB1, UQCRH, ARPC2, STUB1, MAIP1, UQCRC1, MRPS22, PPP4C, EMC6, BCKDK, ARPC1B, WDR26,
EXOSC8, NHP2, SCML1, FBXO28, NIT2, COX17, EHD4, NRIP1, CAPZA1, TFG, DHRS7, AP2S1, MYDGF, NDUFV1, TOM1L1, DENND1B, FIS1, ARL6IP1, PSMD3, HSPD1, DDIT4, SLC25A6, PSMD2, MRPL12, NDUFA1,
TIMM13, KLK8, MRPL16, DDTL, ARPP19, BFAR, DLST, TWF1, INPP1, PLOD3, RPS10, NDUFS1, PSMB3, PLK2, NANS, ALDH9A1, MRPS35, MPDU1, CTDNEP1, BABAM1, PSMB6, PSMB8, LARS2, CHORDC1, SLIRP,
CLPP, LYRM4, INTS14, GPX4, DDB2, ECH1, GRPEL1, SLC7A5, RPS4X, SEC61B, VTI1B, MRPL23, RHOA, S100A10, COX5B, TM9SF2, RFK, HSPE1, NOTCH1, POLR3K, SEC11A, CNIH4, GTF3A, SPTLC1, SNRPE,
MAPK13, ZNHIT1, COX8A, ISCU, S100A7, UBE3C, PTS, SLC19A2, UQCRC2, RHOC, APOO, SLC25A46, PHLDA2, UBE2NL, TRIP10, IDH3B, UBC, RPN2, RPL7A, CAPZB, PRKCD, MCOLN3, TAX1BP3, CDC25B, GOT2,
LAMP1, RRAGC, OAZ1, PUF60, LLGL2, LOC122539214, WBP2, TBCB, DNAJA2, NUSAP1, PI3, RPL36, ARPC3, PLIN3, SMYD2, NPLOC4, C2CD5, ZNF263, NDUFS2, NMU, DDX39A, COLGALT1, ATP5F1C, GNB2, UBA1,
MRPL35, ATP1B1, MTX1, ANP32B, SMARCAL1, CYTH2, NXT1, UQCRQ, HSPA1B, ACTG1, NLRP4, RNF187, RAI14, S100A4, HDAC3, ARPC1A, CCNG1, ABCF3, RBM39, TPT1, TIMP1, WDR12, CCT4, BLMH, PRPF4,
RPL9, RPL12, NDUFS8, COA3, OSBPL1A, PTOV1, HSBP1, NMD3, RSRC1, APH1A, GSTP1, CARHSP1, CD44, NDUFB2, PPP6C, CEBPA, DHTKD1, GYS1, SPAG7, GDE1, TP53, ATP5PF, NDUFS5, PIGP, HRAS,
MOCS2, AKAP11, FIBP, RPL38, SPCS1, LYPLA1, CSK, BMAL2, NUP37, ZC3H12A, SERPINB1, PSMA3, VMP1, LDHB, KIF2C, LRP10, RAB11A, UFD1, PRKAG1, POLR2G, RPL19, IMPA1, RPS24, MT1E, SF3B5,
SNRPG, STOML2, POLR2E, NDUFB3, TMEM258, TSPAN3, SINHCAF, NOL8, RPLP0, DERA, ERH, PSMB4, NIPSNAP1, MGST3, IGFBP7, LAS1L, GABARAP, MPC1, ARHGAP12, HDAC1, NDUFS4, RPS18, MTHFD1, MRPL40, DYNC1I2,
SPG7, ARF1, INSIG1, CIB1, LSM8, HSPA9, ZNF106, ADRM1, MTCH2, MTRF1, DCXR, NPDC1, PFDN2, PPA1, PTGES3, LCMT1, PRR13, RNPEP, EIF1, DEPDC1, NDUFA13, RPS17, RNF220, RABEPK, NELFB,
CNIH1, ATP5F1D, EMC7, SH3GL1, NPEPPS, SLC25A3, DEGS1, RPLP1, DHPS, H3-3A, POP5, MRPL9, SNX17, CCDC51, NDUFS3, P2RX5, TMEM176B, OXA1L, PALM2AKAP2, OSBPL8, PROM1, MRPL4, TSNAX, PFKP, PPP1R11,
UBE2V2, KLK6, RPS23, PAGR1, ENTR1, CLDN7, CXCL13, POLE3, PTPN3, LRPPRC, AMZ2, MRPL3, CES2, AXIN1, YRDC, LAMTOR2, RPS2, CCDC59, LSM7, RPL41, SRFBP1, IMMT, RPL23A, SIGIRR, CD70,
PRMT1, ELOVL1, RPL30, ETHE1, TTC19, PITPNB, DMAC2, CERS6, EIF4H, CSRP2, ANKZF1, CHMP7, SERPINB4, TEX10, NLRP2B, IST1, HSP90AA1, NDUFA3, NDUFA8, SERPINB6, LOC124905557, KRT8, LYRM2, ESD, RAD51C,
IARS1, ORMDL2, BUD31, NDFIP1, GTF2F2, PACSIN2, LIG4, CBR1, UBA52, IMP4, FKBP1C, ZMYM4, MMADHC, NDUFA10, APEX1, SCD, MPHOSPH8, PTEN, GLO1, SLBP, RTRAF, IFT52, ATP5PB, CCT5, CIAPIN1,
ITPA, GPS1, NUDC, RPL13A, TATDN2, HYAL2, COX10, WDR82, NDUFB7, HMGN2, RPL39, GADD45GIP1, RPS15A, RPL32, DCTN4, PSMD14, CAMK2N1, TDG, TRADD, RDH11, RPS9, MCTS1, PIP5K1A, RFXANK, ADSL,
NOL9, PCBD1, LDLR, DDX47, SLC4A2, ATP5MJ, ZNF593, JMJD6, SLC25A11, MRTO4, PITPNM1, SNX2, CKS2, ATP5ME, QARS1, TTC13, RPL3, CHMP1A, PSMB2, CNDP2, HNRNPK, PTK2, ERP29, GCSH, DHX30,
MZT2A, OGDHL, YBX1, MOGAT1, RPS3A, HCFC1R1, SEPTIN9, NACA, KRT18, S100A14, TARBP2, IDH1, F3, RPP40, OGDH, EEF1A1, SMARCD2, CD3D, MEA1, DHCR24, RPS20, DPP8, SAP30BP, CTSC

Set: CRCGN016_MCF10A.TP53.M_24H:P12
leucomalachite green 10.98 um perturbation at 24 h in MCF10A.TP53.M (Carcinogenome)
